Silenced gene: TAX1BP1
Species: Homo sapiens
Database: CM4AI KOLF21J CRISPRi Gene Perturbation Atlas, Harmonizome

Up-regulated genes (252):
CLRN1 GLS PCDHGA5 GALR2 RIN1 TMEM196 APOL1 TAF9B PRKAG3 CXCL16 LPAR5 GOLGA8R TM4SF4 TENM3 TRUB1 ARL5C HNF4A TMEM238L SCN3A GCNT3 ADGRE3 GPR68 FCAR FAM153A SERPINB13
SIAH3 SUDS3 IL33 C20orf204 GPS2 GALNT5 TNFSF4 ACTR3C ZNF331 SLCO2B1 CKM LOXHD1 FBRS P2RY13 ACTL10 PCDHGB2 HLA-DRA KCNA7 SOCS5 CYP4Z1 AMER2 B3GNT8 CDK12 OXER1 ANGEL2
RADX CTF1 NLK FRG2C CAMK2A KCTD16 NT5C1A TMEM31 OXSR1 C2CD4B HIVEP3 BNC1 C16orf86 AANAT IFI16 CRYBB2 GDF7 ZNG1F CALHM5 TOMM7 MYO9A RIC1 LGI4 NOTCH2NLB PTPRH
ACTR1B DIRAS1 NCKAP5 ASCL5 F2RL2 GP2 ARHGEF25 MINDY4B SLC38A10 SHISAL2A LRATD1 IL2RB EIF3C SLC25A34 TRPM8 PGAM4 LNPK TNNI3K BIRC5 CDKN3 CFTR C19orf47 ABTB1 CST1 MS4A18
DBX2 RWDD2A TNR RFPL2 GOLGA8N EOLA1 MAT1A ABCC12 FOXP3 TBXT TMEM94 PRSS21 MB21D2 HRC RHAG DCUN1D3 COL6A6 ZAN SLC10A1 ANKRD52 TEX101 PCDHA3 LY6G6C CAPN11 PLCXD1
AXDND1 FOXJ1 CCDC88B H2BC1 COL19A1 MYPN FBLN5 SLC9A3 PFDN1 KCNC2 PGAP2 DERPC ARHGAP15 WRNIP1 IGIP OXGR1 FAM181B CD34 SMIM28 SCRT1 SRRM1 HEYL AKR1C8 IQCM RPL34
SLC16A6 PABPC1L2B POLR1G PMP22 SLC4A1 STKLD1 DNAJC28 LOC122539214 UPK1B TEDC1 GATA2 FUZ MOV10L1 UNC93A S100A1 FSBP TMEM218 EPCAM RPS20 TMEM171 HBD TIMP3 LRRC24 PSTPIP1 TAS2R60
FUCA1 TPPP AQP7 WHRN ARF5 KHDC1L NOX1 PRPH RC3H1 LBP PEAK3 TPH2 ATOH1 PNPLA8 PLGLB1 GCNT7 ASIC2 ENTHD1 H4C12 SAP30BP JAML PTGDR IP6K3 CMTM2 ADRB3
GC PCDH8 NPIPA9 FGF4 KIF3B C2orf80 TMEM38A RNF138 KCNH5 TSPAN32 CER1 ADAM18 PROSER3 TFIP11 DPRX HSPB6 HMGB1 COLEC10 VENTX PRKG2 RNF115 DCAF12L2 HCK NSG2 ARID3B
ZNF775 OTOA BEST2 PCDHGB3 TMIE GFY TRPV3 EVPLL SOSTDC1 ASB18 VWA7 SHC2 FAM167A C1orf216 PDE4B POLR2J2 LRRTM2 SF1 PXT1 MTCL1 ZNF503 VSIR ANKS4B SFMBT2 FAM209A
CPB2 ARMC12
